Gene set: BRD-K99545815_PF-562271_MDAMB231_3_h_3.33_um
Species: Homo sapiens
Database: Harmonizome dataset LINCS L1000 CMAP Signatures of Differentially Expressed Genes for Small Molecules
Set type: small molecule perturbation
Association: gene-small molecule associations by differential expression of gene following small molecule perturbation
Measurement: gene expression by L1000 assay

Increased expression (33):
- A2M (alpha-2-macroglobulin)
- ACLY (ATP citrate lyase)
- AKR1C1 (aldo-keto reductase family 1 member C1)
- AKR1C2 (aldo-keto reductase family 1 member C2)
- ASRGL1 (asparaginase and isoaspartyl peptidase 1)
- CA2 (carbonic anhydrase 2)
- CDH1 (cadherin 1)
- COL1A2 (collagen type I alpha 2 chain)
- COL3A1 (collagen type III alpha 1 chain)
- DDIT4 (DNA damage inducible transcript 4)
- FASN (fatty acid synthase)
- FASTKD5 (FASTK mitochondrial RNA regulator 5)
- FYB1 (FYN binding protein 1)
- GRB14 (growth factor receptor bound protein 14)
- GSN (gelsolin)
- H1-0 (H1.0 linker histone)
- ITM2A (integral membrane protein 2A)
- LPL (lipoprotein lipase)
- MALL (mal, T cell differentiation protein like)
- MAOB (monoamine oxidase B)
- MLF1 (myeloid leukemia factor 1)
- MMP9 (matrix metallopeptidase 9)
- NFIL3 (nuclear factor, interleukin 3 regulated)
- PRKCH (protein kinase C eta)
- PRSS8 (serine protease 8)
- PSPH (phosphoserine phosphatase)
- SCD5 (stearoyl-CoA desaturase 5)
- SLC39A6 (solute carrier family 39 member 6)
- TCTN2 (tectonic family member 2)
- TFPI2 (tissue factor pathway inhibitor 2)
- TNFSF10 (TNF superfamily member 10)
- TSPAN13 (tetraspanin 13)
- UGT2B28 (UDP glucuronosyltransferase family 2 member B28)

Decreased expression (46):
1060P11.3, ARL4C, BMP4, CCNF, CDC25B, CDC42EP3, CDKN1B, CEMIP, CHN1, CHST2, CITED2, CNOT4, COL13A1, CX3CR1, DICER1, DKK1, DUSP4, ELANE, ENC1, FZD7, GRB10, H2AX, HOXA10, HSPA8, IER5,
JADE2, JUN, KLF4, MID1IP1, MSANTD2, MYBL1, N4BP2L2, NCAM1, NOTCH2NLA, NUP62, PIK3R1, RIN2, RND3, RPP38, SESN1, SFRP1, SRGN, SULF1, TACC2, WEE1, ZNF160
